Organism: Homo sapiens
Source: Enrichr library LINCS L1000 Chem Pert
Set type: genes differentially expressed after treatment with a drug or compound
Resource: https://clue.io/

Up-regulated or higher (53):
- EMC7 (ER membrane protein complex subunit 7)
- CCL25 (C-C motif chemokine ligand 25)
- GRID2 (glutamate ionotropic receptor delta type subunit 2)
- PRKCI (protein kinase C iota)
- ATXN10 (ataxin 10)
- PLCE1 (phospholipase C epsilon 1)
- ATP5PD (ATP synthase peripheral stalk subunit d)
- GYG2 (glycogenin 2)
- DDX31 (DEAD-box helicase 31)
- APOE (apolipoprotein E)
- KIF17 (kinesin family member 17)
- AOX1 (aldehyde oxidase 1)
- FBXL12 (F-box and leucine rich repeat protein 12)
- ZNHIT6 (zinc finger HIT-type containing 6)
- EIF3A (eukaryotic translation initiation factor 3 subunit A)
- AGFG2 (ArfGAP with FG repeats 2)
- ZNF783 (zinc finger protein 783)
- CTDSP1 (CTD small phosphatase 1)
- FRZB (frizzled related protein)
- TOR1AIP1 (torsin 1A interacting protein 1)
- COLGALT2 (collagen beta(1-O)galactosyltransferase 2)
- GNL3L (G protein nucleolar 3 like)
- ANGPT2 (angiopoietin 2)
- NOSIP (nitric oxide synthase interacting protein)
- CYP2W1 (cytochrome P450 family 2 subfamily W member 1)
- EXT1 (exostosin glycosyltransferase 1)
- ERG (ETS transcription factor ERG)
- CBLL1 (Cbl proto-oncogene like 1)
- BTG3 (BTG anti-proliferation factor 3)
- TRIM13 (tripartite motif containing 13)
- LILRB3 (leukocyte immunoglobulin like receptor B3)
- APBA1 (amyloid beta precursor protein binding family A member 1)
- CYP2R1 (cytochrome P450 family 2 subfamily R member 1)
- CDC42EP1 (CDC42 effector protein 1)
- PHKB (phosphorylase kinase regulatory subunit beta)
- CREBBP (CREB binding lysine acetyltransferase)
- PCDH1 (protocadherin 1)
- UBQLN2 (ubiquilin 2)
- THAP11 (THAP domain containing 11)
- MTMR1 (myotubularin related protein 1)
- EPOR (erythropoietin receptor)
- APEH (acylaminoacyl-peptide hydrolase)
- HNRNPA3 (heterogeneous nuclear ribonucleoprotein A3)
- GREM2 (gremlin 2, DAN family BMP antagonist)
- PKP3 (plakophilin 3)
- ASPN (asporin)
- CTRB2 (chymotrypsinogen B2)
- BTF3P11 (basic transcription factor 3 pseudogene 11)
- SNCA (synuclein alpha)
- CLCN4 (Cl-/H+ antiporter 4)
- ADAMTS8 (ADAM metallopeptidase with thrombospondin type 1 motif 8)
- ADH5 (alcohol dehydrogenase 5 (class III), chi polypeptide)
- ZNHIT2 (zinc finger HIT-type containing 2)

Down-regulated or lower (87):
CETN3 FRAT1 FGFR2 CYP2D6 GPATCH1 HROB ADAM5 STAT5B CDK16 KIFBP FRAT2 CES3 ACTB ACADL ATP8B4 DEGS1 ADGRE3 CD7 DKK3 POP4 DSP ANKRD36BP2 DUSP3 IL1B CRK
JMJD6 ARL1 GPD2 CPNE6 CD47 ANKRA2 ACSBG1 PAFAH1B3 FOLH1 BLCAP MYL9 ALAD ZC2HC1C ALOX12B ANKHD1 CDC16 ARMC8 CIAO3 ARHGAP26 PLEKHH3 IARS2 GUCY1A2 EML3 BHLHE40 AURKA
ANO10 AQP1 ARHGAP35 RPL39L ASB8 SMC4 CASP10 IL1R1 DCAKD TGFBR2 CDK2 APPBP2 ZSCAN2 PHGDH ADAR ANKLE2 GABRR2 TIMM17B CREBL2 ABCC6 ESRRA GFI1B PLSCR1 TOR1A CAPN1
GMIP LAGE3 ARHGAP22 CLSTN1 AMH NOP14-AS1 BDH2 ARHGAP19 PROS1 GPX7 DAXX AMACR

Set: CPC016 A549 24H-pd 198306-10.0
